# CPC012 MCF7 6H-BRD-K87909389-10.0

Organism: Homo sapiens
Source: Enrichr library LINCS L1000 Chem Pert
Set type: genes differentially expressed after treatment with a drug or compound
Resource: https://clue.io/

Up-regulated or higher (44):
DTNA, ABCC3, PAH, RABEPK, PTMA, TM4SF1, HBB, PNLIPRP2, BBS4, ADAM17, BRD4, IFI44L, IGFALS, PPP2R5D, CLCNKB, CPSF7, ITCH, GRK6, TP53AIP1, TBC1D1, DTX2, AURKA, COLGALT2, LOC100507009, HSPG2,
NTRK2, NEU2, F3, BAHCC1, DNPH1, NOS2, RADX, ATXN10, DOCK9, NR4A3, DPT, ZNF821, CHP2, L1CAM, KNL1, IL22RA1, AKAP9, IGF2R, DICER1

Down-regulated or lower (142):
ABCC6, ABCC8, ABCD2, ABCF1, ACAT1, ADAM11, ADAM22, ADCK2, ADGRL4, ADH5, AICDA, AIPL1, AKAP13, ALDOC, ANGPTL2, ANKRD10, ANXA5, AOAH, AOC4P, AQP1, ARG2, ARHGAP25, ARHGAP32, ARHGAP44, ARID3B,
ARID5B, ARIH2, ASIC2, ASMT, ATP6V1C1, ATP9A, AUH, B3GNT1, BAD, BASP1, BBS9, BCAT2, BIN3-IT1, BNIP3L, BSPRY, CAPNS1, CARMIL1, CASP3, CBFB, CCN2, CCNL1, CCNT2, CD3G, CD4, CD6,
CDC25B, CEP112, CHD3, CHD7, CNIH1, COL8A1, COL9A2, CPSF1, CREBBP, CREBZF, CSH1, CTF1, CTRL, CTSD, CYLD, CYP27B1, DAXX, DCLK2, DDB2, DENR, DEPDC5, DHRS2, DICER1, DMAC2L, DNAJA3,
DNAJC4, DSP, DUS1L, EDNRB, EED, EEF1D, EID1, ELF5, ELK4, FBXL12, FBXO9, FFAR3, FUBP3, GJB1, GNA12, GNG11, GNPDA1, GOSR1, HADHA, HAND2, HEG1, HIF1AN, HIKESHI, HNRNPDL, HOXD10,
HROB, HSPH1, ICAM1, ICAM3, IGHM, JADE2, JMJD6, KAT6A, KLHL21, LHX1, LIPA, LPGAT1, MAP2K5, METRN, MNAT1, NALF2, NNT, NUP93, OXA1L, PARP1, PHGDH, PPIL2, PSMD2, PUM2, RAB3GAP1,
RHOV, RPN1, SGCB, SMNDC1, SORBS3, SOX11, SPAG7, SQOR, STAT3, STAT5B, TFDP1, TMCO1, TMEM97, TRMT5, USP14, XPNPEP1, ZNF586
